Gene list: LJP006 SKBR3 3H-PHA-793887-0.37
Species: Homo sapiens
Database: Enrichr library LINCS L1000 Chem Pert
Set type: genes differentially expressed after treatment with a drug or compound
Resource: https://clue.io/

Up-regulated or higher (45):
- TGM2 (transglutaminase 2)
- SFRP1 (secreted frizzled related protein 1)
- WFDC2 (WAP four-disulfide core domain 2)
- GATA2 (GATA binding protein 2)
- GSTP1 (glutathione S-transferase pi 1)
- ITM2A (integral membrane protein 2A)
- HOXA10 (homeobox A10)
- TNC (tenascin C)
- NRIP1 (nuclear receptor interacting protein 1)
- RPS4Y1 (ribosomal protein S4 Y-linked 1)
- SERPINE2 (serpin family E member 2)
- TBC1D31 (TBC1 domain family member 31)
- TENT5A (terminal nucleotidyltransferase 5A)
- TES (testin LIM domain protein)
- NTRK2 (neurotrophic receptor tyrosine kinase 2)
- FGFR3 (fibroblast growth factor receptor 3)
- THBS4 (thrombospondin 4)
- IFITM1 (interferon induced transmembrane protein 1)
- NTS (neurotensin)
- SERPINA1 (serpin family A member 1)
- LRRFIP1 (LRR binding FLII interacting protein 1)
- APOD (apolipoprotein D)
- WIF1 (Wnt inhibitory factor 1)
- IGFBP7 (insulin like growth factor binding protein 7)
- SCGB1A1 (secretoglobin family 1A member 1)
- FOSB (FosB proto-oncogene, AP-1 transcription factor subunit)
- CHRDL1 (chordin like 1)
- PEPD (peptidase D)
- PDLIM4 (PDZ and LIM domain 4)
- DST (dystonin)
- SRRM2 (serine/arginine repetitive matrix 2)
- DEPTOR (DEP domain containing MTOR interacting protein)
- COL21A1 (collagen type XXI alpha 1 chain)
- LAPTM4B (lysosomal protein transmembrane 4 beta)
- NEFH (neurofilament heavy chain)
- EMX2 (empty spiracles homeobox 2)
- PRAME (PRAME nuclear receptor transcriptional regulator)
- SYT1 (synaptotagmin 1)
- IFIT1 (interferon induced protein with tetratricopeptide repeats 1)
- LAMP3 (lysosome associated membrane protein 3)
- BRD4 (bromodomain containing 4)
- ADCY1 (adenylate cyclase 1)
- WNT5A (Wnt family member 5A)
- MXRA5 (matrix remodeling associated 5)
- ISG15 (ISG15 ubiquitin like modifier)

Down-regulated or lower (45):
- AURKA (aurora kinase A)
- AURKB (aurora kinase B)
- CADM1 (cell adhesion molecule 1)
- CD24 (CD24 molecule)
- CD47 (CD47 molecule)
- CDC25B (cell division cycle 25B)
- CDCA4 (cell division cycle associated 4)
- CHST15 (carbohydrate sulfotransferase 15)
- CKS2 (CDC28 protein kinase regulatory subunit 2)
- CLC (Charcot-Leyden crystal galectin)
- CLDN3 (claudin 3)
- DEPP1 (DEPP autophagy regulator 1)
- DUSP5 (dual specificity phosphatase 5)
- EIF5 (eukaryotic translation initiation factor 5)
- FSTL1 (follistatin like 1)
- GALNT6 (polypeptide N-acetylgalactosaminyltransferase 6)
- GPX3 (glutathione peroxidase 3)
- HBB (hemoglobin subunit beta)
- HILPDA (hypoxia inducible lipid droplet associated)
- IGFBP5 (insulin like growth factor binding protein 5)
- JCHAIN (joining chain of multimeric IgA and IgM)
- KLK10 (kallikrein related peptidase 10)
- KLK11 (kallikrein related peptidase 11)
- KLK5 (kallikrein related peptidase 5)
- LCN2 (lipocalin 2)
- LPL (lipoprotein lipase)
- MMD (monocyte to macrophage differentiation associated)
- MME (membrane metalloendopeptidase)
- MYBL1 (MYB proto-oncogene like 1)
- MYC (MYC proto-oncogene, bHLH transcription factor)
- PEG10 (paternally expressed 10)
- PLIN1 (perilipin 1)
- PLK1 (polo like kinase 1)
- PPBP (pro-platelet basic protein)
- PRKCD (protein kinase C delta)
- PTX3 (pentraxin 3)
- S100A12 (S100 calcium binding protein A12)
- S100A9 (S100 calcium binding protein A9)
- SCGB2A2 (secretoglobin family 2A member 2)
- SLC38A2 (solute carrier family 38 member 2)
- STX3 (syntaxin 3)
- SYNE3 (spectrin repeat containing nuclear envelope family member 3)
- TF (transferrin)
- VCAM1 (vascular cell adhesion molecule 1)
- VNN1 (vanin 1)
